# Kdm2B Leads Deregulation Related GSE81043 1

Organism: Homo sapiens
Source: Enrichr library RNAseq Automatic GEO Signatures Human
Set type: genes differentially expressed between conditions of a GEO RNA-seq study

Up-regulated or higher (250):
ABCF2, ABR, AC013461.1, ACP7, ADAMTS1, ADAMTSL1, ADORA2A, AHCYL1, ALDH1A3, APLP2, ARHGAP22, ARL1, ASAP1, ASB1, ASF1B, ASPM, ASS1, ATP13A3, ATP2B1, ATP2B4, AXL, BDKRB1, BDKRB2, BICD2, C1orf94,
C2CD2, C8orf33, CALM3, CALU, CAPN2, CCDC50, CCM2, CCND1, CCNY, CCT6A, CD2AP, CD44, CDC42, CDC6, CDH13, CDK16, CENPF, CERK, CFL1, CFL2, CLGN, CLIC1, CLMP, CLTA, COPS2,
CRKL, CSF3, CUL4A, CXCL2, CXCL8, CYRIB, DBN1, DCBLD2, DHCR24, DHCR7, DLC1, DPY19L4, DRAP1, DTNA, DUSP5, DUSP6, DYNC1H1, EGFR, EHBP1L1, EIF1, EIF4G2, EIF6, ELK3, EMP1, EPB41L4B,
EREG, ERGIC1, ERRFI1, F3, FAM20C, FBN2, FDFT1, FDPS, FGF7, FHL2, FHOD3, FKBP1A, FN1, FXYD5, GAPDH, GCLM, GFPT2, GIPC1, GNAI3, GNB1, GNG11, GSPT1, GTF2E2, H3-3B, HBEGF,
HERC4, HGF, HMGA1, HMGA2, HNRNPA1, HTRA1, IER3, IFT56, IGFBP1, IL1B, IL6, INSIG1, ITGB1, ITGB1BP1, IVNS1ABP, JADE2, KCNC4, KDM2B, KLF6, KYNU, LAPTM4A, LDHA, LDLR, LGALS1, LIF,
LIMA1, LIMD1, LMNB1, LPIN1, LRRC15, LRRC20, LTBP1, LYPLA1, MAFF, MAMLD1, MAPKAPK2, MARCHF3, MCL1, MCM5, MCM6, MET, METTL9, MGLL, MMP3, MT1X, MT2A, MTHFD2, MTSS1, MYH9, MYO1C,
MYO1D, NAMPT, NAMPTP1, NDRG1, NFIB, NFKBIZ, NPM1, NRG1, NRP1, NT5DC2, NT5E, NUCKS1, NUMB, ODC1, OXSR1, PALM2AKAP2, PAPOLA, PCNA, PDE4D, PI3, PID1, PITPNB, PITPNC1, PKM, PLAGL1,
PLP2, POU2F2, PPIA, PRDX1, PRDX5, PREX1, PSMB6, PTGES3, PTGS2, PTMA, RAB3B, RACK1, RASA3, RBPJ, RCOR1, RGS3, RORA, RPL14, RPL3, RPL30, RPL9, RPLP0, RTN4, SATB2, SEMA5A,
SEPTIN11, SERPINB2, SERPIND1, SERTAD2, SETD7, SH2B3, SH3BGRL3, SLC43A3, SLCO4A1, SMIM14, SMTN, SPAG5, SPRY2, SSR3, ST3GAL1, STARD4, STC1, STMN1, SUMF2, SUMO2, SVIP, SYNDIG1, TAF15, TBX2, TCP1,
TFPI2, TGIF1, TGM2, TIMP1, TIMP2, TMEM158, TMSB10, TMTC4, TNC, TNFRSF1B, TNXB, TPI1, TRIO, TUBG1, UBE2E1, USF2, USP12, VEGFA, VIM, YBX1, YWHAH, ZDHHC3, ZEB2, ZHX1, ZWINT

Down-regulated or lower (250):
ABCC3, ACBD5, ADAM12, ADAM19, ADGRF4, AKR1C3, ALAS1, ANO6, ANXA8, ANXA8L1, ARHGAP18, ARL2BP, ARL6IP1, ARSI, ASAH1, ATP10D, ATP6V1A, ATP6V1B2, ATP7A, ATP9A, AVL9, B4GALT1, B4GALT5, BMP1, C1QTNF1,
C1QTNF6, C1R, C1S, C5orf15, CALB2, CBX5, CCL2, CCN1, CCN2, CCN3, CCPG1, CDC42EP1, CDKN1A, CELSR1, CEMIP, CEMIP2, CEND1, CFH, CFI, CHI3L1, CLCN5, CLDN12, CLSTN3, CLU, CMIP,
CMTM4, COL11A1, COL15A1, COL16A1, COL1A1, COL1A2, COL4A2, COL5A1, COL5A2, COL7A1, COL8A1, CPA4, CPD, CPE, CRABP2, CREB3L1, CRIM1, CSF1, CTSD, CYB561, CYP1B1, CYRIA, DAZAP2, DCLK1, DDR1,
DENND2B, DIO2, DKK3, DPP4, DRAM1, EEF1A2, EFEMP1, ELAPOR1, ENPP2, ENTPD7, EPHB2, EVI2A, F2RL2, FAM107B, FAP, FAT4, FBLIM1, FBXO32, FOS, FOSB, FOXF1, FPR1, FTH1, FTL, GABRA2,
GABRA3, GALNT1, GALNT10, GALNT16, GALNT5, GALNT7, GCNT3, GDF15, GLMP, GNG2, GNPTAB, GNS, GOLGA7B, GOLM1, GPAM, GPC6, GPNMB, GPRC5B, GRN, GXYLT2, HECW2, HEXB, HMOX1, HSPA4L, HSPB8,
ID1, ID2, ID3, IDS, IGF2BP3, IL11, IL1RAP, IL7R, ITGA11, ITGAV, KANK1, KAZN, KCNE4, KIAA0930, KIF5A, KLF9, KRT80, LAMB2, LIMK1, LOXL3, LRRC8E, LUM, MAGED1, MAGED2, MAN2A1,
MAP2, MAP9, MAPRE2, MEST, MLEC, MMP2, MRC2, MRNIP, MT-ND6, MTSS2, MYL9, MYLK, NEU1, NHLRC3, NNMT, NPTXR, NQO1, NRAS, OGFRL1, P3H2, PARP14, PCDH10, PCDHGC3, PCOLCE2, PDXDC1,
PEDS1, PLAU, PLBD2, PLEKHG4B, PLK2, PLPPR4, PLXND1, PPARGC1A, PPT1, PRKAR1A, PROS1, PRSS23, PRUNE2, PTHLH, PTPRE, PTPRJ, PXK, PYCR1, RAB1A, RASEF, RBM47, REEP3, RIMS3, RP11-295K3.1, RSPO3,
RTN4RL2, SAMD11, SAT1, SERPINH1, SHTN1, SIKE1, SIPA1L2, SLC12A8, SLC17A5, SLC36A1, SLC44A1, SLC48A1, SLC6A6, SLC7A11, SLC7A8, SNCA, SPARC, SPIRE1, SPP1, SQSTM1, SUDS3, TCTA, TENM2, TGFBI, TGOLN2,
THBS1, THBS2, TMBIM6, TMEM170A, TMEM255A, TMEM64, TNFAIP2, TNFRSF9, TPP1, TRIM16, TRIM16L, TRIM2, TRIM22, TSKU, TUB, TUBA1A, TUBB2A, TXNIP, UHMK1, VDR, VGF, VGLL3, YWHAG, ZDHHC18, ZNF24

Study: GSE81043
